Organism: Homo sapiens
Source: Enrichr library Proteomics Drug Atlas 2023
Set type: proteins whose abundance changes after treatment with a compound
Resource: https://www.nature.com/articles/s41587-022-01539-0

Up-regulated or higher (148):
- ABCA13 (ATP binding cassette subfamily A member 13)
- ABHD17B (abhydrolase domain containing 17B, depalmitoylase)
- ADPRH (ADP-ribosylarginine hydrolase)
- AMD1 (adenosylmethionine decarboxylase 1)
- ANKRD24 (ankyrin repeat domain 24)
- ARSK (arylsulfatase family member K)
- ASPM (assembly factor for spindle microtubules)
- ATL1 (atlastin GTPase 1)
- BIRC5 (baculoviral IAP repeat containing 5)
- BMP4 (bone morphogenetic protein 4)
- BRD10 (bromodomain containing 10)
- BTBD1 (BTB domain containing 1)
- BUB1 (BUB1 mitotic checkpoint serine/threonine kinase)
- CADPS2 (calcium dependent secretion activator 2)
- CCDC170 (coiled-coil domain containing 170)
- CCDC85C (coiled-coil domain containing 85C)
- CCNDBP1 (cyclin D1 binding protein 1)
- CDC20 (cell division cycle 20)
- CDC26 (cell division cycle 26)
- CDCA3 (cell division cycle associated 3)
- CDKN3 (cyclin dependent kinase inhibitor 3)
- CENPE (centromere protein E)
- CERK (ceramide kinase)
- CHEK1 (checkpoint kinase 1)
- CHKA (choline kinase alpha)
- CHRNA5 (cholinergic receptor nicotinic alpha 5 subunit)
- CNST (consortin, connexin sorting protein)
- CYP2U1 (cytochrome P450 family 2 subfamily U member 1)
- DENND4A (DENN domain containing 4A)
- DENND5B (DENN domain containing 5B)
- DEPDC1 (DEP domain containing 1)
- DEPDC1B (DEP domain containing 1B)
- DEPDC7 (DEP domain containing 7)
- DNAH6 (dynein axonemal heavy chain 6)
- DONSON (DNA replication fork stabilization factor DONSON)
- EFCAB7 (EF-hand calcium binding domain 7)
- EIF5A2 (eukaryotic translation initiation factor 5A2)
- ESRRA (estrogen related receptor alpha)
- FAM161A (FAM161 centrosomal protein A)
- FBXO44 (F-box protein 44)
- FGB (fibrinogen beta chain)
- FGFR4 (fibroblast growth factor receptor 4)
- FOXP4 (forkhead box P4)
- GAS2L3 (growth arrest specific 2 like 3)
- GPR179 (G protein-coupled receptor 179)
- GPRC5B (G protein-coupled receptor class C group 5 member B)
- HAUS7 (HAUS augmin like complex subunit 7)
- HELLS (helicase, lymphoid specific)
- HERPUD1 (homocysteine inducible ER protein with ubiquitin like domain 1)
- HGFAC (HGF activator)
- HMGCR (3-hydroxy-3-methylglutaryl-CoA reductase)
- HOXA10 (homeobox A10)
- HOXA7 (homeobox A7)
- HOXB7 (homeobox B7)
- HS6ST1 (heparan sulfate 6-O-sulfotransferase 1)
- HSF2 (heat shock transcription factor 2)
- HSPA8 (heat shock protein family A (Hsp70) member 8)
- IFT54 (intraflagellar transport 54)
- INO80B (INO80 complex subunit B)
- KBTBD8 (kelch repeat and BTB domain containing 8)
- KDM8 (lysine demethylase 8 (putative))
- KLHL42 (kelch like family member 42)
- KNSTRN (kinetochore localized astrin (SPAG5) binding protein)
- KPNA2 (karyopherin subunit alpha 2)
- LRFN3 (leucine rich repeat and fibronectin type III domain containing 3)
- MARK2 (microtubule affinity regulating kinase 2)
- MCM9 (minichromosome maintenance 9 homologous recombination repair factor)
- MGMT (O-6-methylguanine-DNA methyltransferase)
- MINDY2 (MINDY lysine 48 deubiquitinase 2)
- MKX (mohawk homeobox)
- MPHOSPH9 (M-phase phosphoprotein 9)
- MRFAP1 (Morf4 family associated protein 1)
- MTMR4 (myotubularin related protein 4)
- NABP1 (nucleic acid binding protein 1)
- NDC80 (NDC80 kinetochore complex component)
- NEK2 (NIMA related kinase 2)
- NIPA1 (NIPA magnesium transporter 1)
- NPNT (nephronectin)
- NRIP1 (nuclear receptor interacting protein 1)
- OBSL1 (obscurin like cytoskeletal adaptor 1)
- ODC1 (ornithine decarboxylase 1)
- OGFOD2 (2-oxoglutarate and iron dependent oxygenase domain containing 2)
- ORC3 (origin recognition complex subunit 3)
- PCGF6 (polycomb group ring finger 6)
- PET117 (PET117 cytochrome c oxidase chaperone)
- PGRMC1 (progesterone receptor membrane component 1)
- PIGX (phosphatidylinositol glycan anchor biosynthesis class X)
- PIM1 (Pim-1 proto-oncogene, serine/threonine kinase)
- PITX1 (paired like homeodomain 1)
- PLK1 (polo like kinase 1)
- POLR2M (RNA polymerase II subunit M)
- POLR3K (RNA polymerase III subunit K)
- PPP1R35 (protein phosphatase 1 regulatory subunit 35)
- PRAME (PRAME nuclear receptor transcriptional regulator)
- PRELID3B (PRELI domain containing 3B)
- PROSER3 (proline and serine rich 3)
- PSRC1 (proline and serine rich coiled-coil 1)
- QTGAL (queuosine-tRNA galactosyltransferase)
- RAD51AP1 (RAD51 associated protein 1)
- RCBTB1 (RCC1 and BTB domain containing protein 1)
- RHOBTB3 (Rho related BTB domain containing 3)
- RNF141 (ring finger protein 141)
- RNF168 (ring finger protein 168)
- RNF8 (ring finger protein 8)
- RPGR (retinitis pigmentosa GTPase regulator)
- RTL6 (retrotransposon Gag like 6)
- SAPCD2 (suppressor APC domain containing 2)
- SCARA3 (scavenger receptor class A member 3)
- SCLT1 (sodium channel and clathrin linker 1)
- SFMBT1 (Scm like with four mbt domains 1)
- SH3BP5 (SH3 domain binding protein 5)
- SHPRH (SNF2 histone linker PHD RING helicase)
- SHQ1 (SHQ1, H/ACA ribonucleoprotein assembly factor)
- SLC29A2 (solute carrier family 29 member 2)
- SLC7A2 (solute carrier family 7 member 2)
- SLF1 (SMC5/6 complex localization factor 1)
- SNX17 (sorting nexin 17)
- SORT1 (sortilin 1)
- SOX6 (SRY-box transcription factor 6)
- SPATA13 (spermatogenesis associated 13)
- SPIDR (scaffold protein involved in DNA repair)
- SPOP (speckle type BTB/POZ protein)
- SPOPL (speckle type BTB/POZ protein like)
- STYX (serine/threonine/tyrosine interacting protein)
- SUV39H1 (SUV39H1 histone lysine methyltransferase)
- SYTL3 (synaptotagmin like 3)
- TACC3 (transforming acidic coiled-coil containing protein 3)
- TCF3 (transcription factor 3)
- TFAP2A (transcription factor AP-2 alpha)
- TFAP4 (transcription factor AP-4)
- TIMP2 (TIMP metallopeptidase inhibitor 2)
- TIPE1 (TNF alpha induced protein 8 like 1)
- TMEM131L (transmembrane 131 like)
- TRIM37 (tripartite motif containing 37)
- TRO (trophinin)
- TTK (TTK protein kinase)
- TTPA (alpha tocopherol transfer protein)
- TYMS (thymidylate synthetase)
- UCK2 (uridine-cytidine kinase 2)
- VCPKMT (valosin containing protein lysine methyltransferase)
- ZBTB44 (zinc finger and BTB domain containing 44)
- ZCCHC2 (zinc finger CCHC-type containing 2)
- ZIC2 (Zic family zinc finger 2)
- ZNF317 (zinc finger protein 317)
- ZNF367 (zinc finger protein 367)
- ZNF768 (zinc finger protein 768)
- ZRANB1 (zinc finger RANBP2-type containing 1)
- ZUP1 (zinc finger containing ubiquitin peptidase 1)

Down-regulated or lower (145):
- ABCB1 (ATP binding cassette subfamily B member 1)
- ACOX3 (acyl-CoA oxidase 3, pristanoyl)
- ACSS2 (acyl-CoA synthetase short chain family member 2)
- ACVR2A (activin A receptor type 2A)
- ACY1 (aminoacylase 1)
- AGPAT4 (1-acylglycerol-3-phosphate O-acyltransferase 4)
- AMZ2 (archaelysin family metallopeptidase 2)
- ANTKMT (adenine nucleotide translocase lysine methyltransferase)
- AP1AR (adaptor related protein complex 1 associated regulatory protein)
- ARL15 (ARF like GTPase 15)
- BACH1 (BTB domain and CNC homolog 1)
- CAPN5 (calpain 5)
- CCPG1 (cell cycle progression 1)
- CD55 (CD55 molecule (Cromer blood group))
- CDA (cytidine deaminase)
- CDCP1 (CUB domain containing protein 1)
- CEP290 (centrosomal protein 290)
- CNIH4 (cornichon family member 4)
- COX6B1 (cytochrome c oxidase subunit 6B1)
- CPN1 (carboxypeptidase N subunit 1)
- CSGALNACT2 (chondroitin sulfate N-acetylgalactosaminyltransferase 2)
- DCUN1D4 (defective in cullin neddylation 1 domain containing 4)
- DENND3 (DENN domain containing 3)
- DGKH (diacylglycerol kinase eta)
- DUSP4 (dual specificity phosphatase 4)
- ENO1 (enolase 1)
- ENPP5 (ectonucleotide pyrophosphatase/phosphodiesterase family member 5)
- ERN1 (endoplasmic reticulum to nucleus signaling 1)
- ERRFI1 (ERBB receptor feedback inhibitor 1)
- FAM241A (family with sequence similarity 241 member A)
- FBXL8 (F-box and leucine rich repeat protein 8)
- FOXRED2 (FAD dependent oxidoreductase domain containing 2)
- FSIP2 (fibrous sheath interacting protein 2)
- FXR1 (FMR1 autosomal homolog 1)
- GAB1 (GRB2 associated binding protein 1)
- GDF15 (growth differentiation factor 15)
- GGCX (gamma-glutamyl carboxylase)
- GLI2 (GLI family zinc finger 2)
- GLRX (glutaredoxin)
- GNPTG (N-acetylglucosamine-1-phosphate transferase subunit gamma)
- GTF2A1 (general transcription factor IIA subunit 1)
- HDHD3 (haloacid dehalogenase like hydrolase domain containing 3)
- HIVEP2 (HIVEP zinc finger 2)
- HMGCL (3-hydroxy-3-methylglutaryl-CoA lyase)
- HPSE (heparanase)
- IGFBP3 (insulin like growth factor binding protein 3)
- IGFBP6 (insulin like growth factor binding protein 6)
- INPP5E (inositol polyphosphate-5-phosphatase E)
- IRS2 (insulin receptor substrate 2)
- JUN (Jun proto-oncogene, AP-1 transcription factor subunit)
- KAT14 (lysine acetyltransferase 14)
- KCNAB2 (potassium voltage-gated channel subfamily A regulatory beta subunit 2)
- KDM5B (lysine demethylase 5B)
- KDM6B (lysine demethylase 6B)
- KLHL27 (kelch like family member 27)
- KLK6 (kallikrein related peptidase 6)
- KMT5C (lysine methyltransferase 5C)
- LAMA3 (laminin subunit alpha 3)
- LAMB3 (laminin subunit beta 3)
- LAMC2 (laminin subunit gamma 2)
- LANCL3 (LanC like family member 3)
- LAPTM4A (lysosomal protein transmembrane 4 alpha)
- LMAN2 (lectin, mannose binding 2)
- LSM1 (LSM1 homolog, mRNA degradation associated)
- LSM5 (LSM5 homolog, U6 small nuclear RNA and mRNA degradation associated)
- MAFF (MAF bZIP transcription factor F)
- MED29 (mediator complex subunit 29)
- MEGF8 (multiple EGF like domains 8)
- MFF (mitochondrial fission factor)
- MPI (mannose phosphate isomerase)
- MT1F (metallothionein 1F)
- MTFP1 (mitochondrial fission process 1)
- MXRA7 (matrix remodeling associated 7)
- NAA80 (N-alpha-acetyltransferase 80, NatH catalytic subunit)
- NDRG1 (N-myc downstream regulated 1)
- NDUFA3 (NADH:ubiquinone oxidoreductase subunit A3)
- NECTIN1 (nectin cell adhesion molecule 1)
- NQO2 (N-ribosyldihydronicotinamide:quinone dehydrogenase 2)
- NR1D2 (nuclear receptor subfamily 1 group D member 2)
- NRP1 (neuropilin 1)
- NTAN1 (N-terminal asparagine amidase)
- ONECUT3 (one cut homeobox 3)
- PDK1 (pyruvate dehydrogenase kinase 1)
- PDLIM3 (PDZ and LIM domain 3)
- PEF1 (penta-EF-hand domain containing 1)
- PEX7 (peroxisomal biogenesis factor 7)
- PGPEP1 (pyroglutamyl-peptidase I)
- PLAU (plasminogen activator, urokinase)
- PLAUR (plasminogen activator, urokinase receptor)
- PLEC (plectin)
- PLIN2 (perilipin 2)
- PPARD (peroxisome proliferator activated receptor delta)
- PPP1R11 (protein phosphatase 1 regulatory inhibitor subunit 11)
- PPP1R3D (protein phosphatase 1 regulatory subunit 3D)
- PPP2R3A (protein phosphatase 2 regulatory subunit B''alpha)
- PRKCQ (protein kinase C theta)
- PRPF40B (pre-mRNA processing factor 40B)
- PRR36 (proline rich 36)
- PRSS8 (serine protease 8)
- PTPRU (protein tyrosine phosphatase receptor type U)
- RAB30 (RAB30, member RAS oncogene family)
- RCCD1 (RCC1 domain containing 1)
- RFFL (ring finger and FYVE like domain containing E3 ubiquitin protein ligase)
- RFX2 (regulatory factor X2)
- RGN (regucalcin)
- S100A11 (S100 calcium binding protein A11)
- S100A14 (S100 calcium binding protein A14)
- S100A16 (S100 calcium binding protein A16)
- S100A6 (S100 calcium binding protein A6)
- SEMA3B (semaphorin 3B)
- SERPINB1 (serpin family B member 1)
- SERPINB8 (serpin family B member 8)
- SERPINE1 (serpin family E member 1)
- SESN2 (sestrin 2)
- SHANK2 (SH3 and multiple ankyrin repeat domains 2)
- SIRT3 (sirtuin 3)
- SLC11A2 (solute carrier family 11 member 2)
- SLC12A9 (solute carrier family 12 member 9)
- SLC2A3 (solute carrier family 2 member 3)
- SLC38A9 (solute carrier family 38 member 9)
- SLC41A3 (solute carrier family 41 member 3)
- SLC66A2 (solute carrier family 66 member 2)
- SP100 (SP100 nuclear body protein)
- SPATA20 (spermatogenesis associated 20)
- STAB1 (stabilin 1)
- SUCO (SUN domain containing ossification factor)
- SYTL2 (synaptotagmin like 2)
- TACSTD2 (tumor associated calcium signal transducer 2)
- TFPI (tissue factor pathway inhibitor)
- THSD4 (thrombospondin type 1 domain containing 4)
- TMEM186 (transmembrane protein 186)
- TMEM68 (transmembrane protein 68)
- TMEM87B (transmembrane protein 87B)
- TRAK1 (trafficking kinesin protein 1)
- TTC19 (tetratricopeptide repeat domain 19)
- TTN (titin)
- UNC13A (unc-13 homolog A)
- VAV1 (vav guanine nucleotide exchange factor 1)
- VGF (VGF nerve growth factor inducible)
- ZBTB4 (zinc finger and BTB domain containing 4)
- ZFP36L1 (ZFP36 like 1 zinc finger CCCH-type)
- ZFP90 (ZFP90 zinc finger protein)
- ZG16B (zymogen granule protein 16B)
- ZNF7 (zinc finger protein 7)
- ZSCAN26 (zinc finger and SCAN domain containing 26)

Gene set: Cysmethynil
